# BRD-K99818283_PIK-90_HT29_6.0_h_10.0_um

Organism: Homo sapiens
Source: Harmonizome dataset LINCS L1000 CMAP Signatures of Differentially Expressed Genes for Small Molecules
Set type: small molecule perturbation
Association: gene-small molecule associations by differential expression of gene following small molecule perturbation
Measurement: gene expression by L1000 assay

Increased expression (34):
EFNA1, MTMR11, C6orf62, MAN1A1, YPEL5, CCNG2, FOXO4, SORL1, DEPP1, HBP1, ANXA4, GABARAPL1, MGLL, TXNIP, EDN1, PIK3IP1, SOX4, HOPX, BNIP3L, CPM, CRIM1, GULP1, ATP9A, PNRC1, SH3BGRL,
H1-2, TNS1, CCDC28A, RAB40B, MXI1, WDTC1, GPR137B, LCN2, ERBB3

Decreased expression (27):
- YRDC (yrdC N6-threonylcarbamoyltransferase domain containing)
- NOC3L (NOC3 like DNA replication regulator)
- MTCL1 (microtubule crosslinking factor 1)
- UBE2S (ubiquitin conjugating enzyme E2 S)
- DDX10 (DEAD-box helicase 10)
- CXCL8 (C-X-C motif chemokine ligand 8)
- NOLC1 (nucleolar and coiled-body phosphoprotein 1)
- NME1 (NME/NM23 nucleoside diphosphate kinase 1)
- SLC7A5 (solute carrier family 7 member 5)
- SLC20A1 (solute carrier family 20 member 1)
- PPIF (peptidylprolyl isomerase F)
- EIF4A1 (eukaryotic translation initiation factor 4A1)
- MRPS30 (mitochondrial ribosomal protein S30)
- ODC1 (ornithine decarboxylase 1)
- GRWD1 (glutamate rich WD repeat containing 1)
- FHL2 (four and a half LIM domains 2)
- CDC25A (cell division cycle 25A)
- ORC5 (origin recognition complex subunit 5)
- RPP40 (ribonuclease P/MRP subunit p40)
- UTP18 (UTP18 small subunit processome component)
- FOSL1 (FOS like 1, AP-1 transcription factor subunit)
- ADORA2B (adenosine A2b receptor)
- PSPH (phosphoserine phosphatase)
- CD58 (CD58 molecule)
- NOP16 (NOP16 nucleolar protein)
- PNO1 (partner of NOB1 homolog)
- PPRC1 (PPARG related coactivator 1)
